# JUNB KD FORESKIN HUMAN GSE63079 RNASEQ UP

Organism: Homo sapiens
Source: ChEA3 benchmark signatures
Content: genes that go up after a single transcription factor is knocked out, knocked down or overexpressed (GEO study)

Genes (313):
MT1E, TACSTD2, MYC, SERBP1, ZMYND8, SRSF11, ATP5F1B, UPF2, UBR5, SETX, EIF5B, TOP2B, SMCHD1, ARRDC4, BOD1L1, BPTF, ATP2A2, GOLGA4, PTPN14, TMF1, HMGA2, ANKRD11, PTGES3, GM2A, RPL19,
MT-ND6, SCAF11, ASCC3, DDI2, NCOR1, FN1, TOMM20, HSPG2, ITGB8, MATR3, EIF4B, NBPF9, GXYLT1, TOP2A, USP8, EMP1, DKK3, CELF2, LUC7L3, BCLAF1, PLXNB2, SDAD1, CAPN2, MT-ND2, CDKN1A,
KPNB1, TGFBR2, TMEM245, NBPF12, RSF1, IL6R, EIF3CL, PARP4, U2SURP, ANKRD17, ZMAT3, ITGA6, AHCTF1, APOBEC3C, MICAL2, CTSD, EWSR1, CENPE, DST, ZMYM2, FAM3C, COL7A1, SET, RESF1, CCNG1,
MPRIP, RNASE12, THBS1, CHD1, RANBP2, SNX5, TNRC6A, FBN2, ROCK1, SKIC3, MT-CYB, BRWD1, NAA15, VPS4B, HIF1A, MORF4L1, HECTD1, HSPD1, MDN1, RBBP6, TMBIM6, PHLDB2, MPZL2, SDC4, SPEN,
MDM2, VPS13A, MT-ND1, VIM, GTF2I, EOGT, DDX5, KRT7, NPIPB5, ZRANB2, CCDC88A, DDX21, ITGB6, SMC6, ITGB4, FTL, ANKHD1, DDIT4, PTPN18, MT-ND4, PRR14L, PRRC2C, CCAR1, ITPR3, TPT1,
SLTM, TTC3, DDX1, PRKDC, FXR1, PTPRK, LRRFIP1, CEP290, ROCK2, HSP90AA1, DNAJC13, EIF4A2, DEK, SREK1, SYNE2, TMEM123, SRRM2, SFPQ, REV3L, NEMF, DUSP6, RGPD5, IGF2R, HNRNPDL, BAZ1A,
RAI14, DICER1, FTH1, HSPH1, ENO1, PRPF40A, HSP90B1, CTNNB1, TRIP11, EIF4G1, HNRNPA3, SUPT16H, ANKRD12, PLEC, SUMO2, PCNA, NKTR, MACF1, TPR, IFI16, PHF3, DYNC2H1, NUCLEOLIN, SRRM1, GLUL,
CCND1, RPS19, SVIL, ATRX, SRSF5, ZC3H13, RBM25, SON, FAT2, CHD4, USP47, KRT18, RBBP8, IVNS1ABP, RPL7, PDCD4, RB1CC1, USP22, SMC3, PRP4K, KTN1, RBM26, TAF1D, PABPC1, MT-CO1,
RRM2B, TNFRSF10B, HSPA4, PPP1R12A, ADGRG7, PXDN, SERPINE2, SMG1, ARHGAP5, MAT2A, UACA, TGFBI, ZNF638, GALNT5, CEBPZ, BIRC3, LRPPRC, XDH, HSP90AB1, NPEPPS, HNRNPC, TRPM7, MINK1, EIF6, CEP350,
EIF4A1, NIPBL, EIF4G3, CALD1, ZFC3H1, CHD2, BLTP1, ITGA3, EIF3B, RBM39, WSB1, PPIG, SENP6, LMNA, NAP1L1, SLC20A1, PTMA, EZR, AKAP9, ARID4A, GAPDH, ADAM15, GSN, EIF3C, HSPA8,
HNRNPH1, MYCBP2, AGO2, DSP, SEPTIN7, PCBP2, CCND2, CD44, KLF10, PNISR, TXNIP, SETD5, SQSTM1, MT-CO3, TOP1, NBPF14, SMC4, TNC, EEA1, CENPF, ATP1A1, FGF23, OGA, SSB, KIF5B,
RAD50, YWHAE, ENC1, MKI67, KMT2C, DNTTIP2, MTRNR2L12, ACTN1, KIF20B, PNN, CLTC, CD47, TAX1BP1, ARL4C, THOC2, CHD9, MT-ATP6, PTP4A1, MT-ND5, NPM1, USP34, GOLGB1, TMEM131, MYOF, C3,
CXCL5, MT2A, GRN, LDHA, RDX, GCC2, TP53INP1, PHIP, HNRNPA2B1, PKM, NFAT5, LAMB1, CAV1
